Mesna-755 mg/kg in Saline-Rat-Kidney-5d
Rattus norvegicus, Enrichr library DrugMatrix

Set type: genes differentially expressed in rat or human cells and tissues after a compound
Resource: https://ntp.niehs.nih.gov/drugmatrix/

Up-regulated or higher (281):
Anp32a, Dek, Tceal8, Fbp1, Ccn2, Rpsa, Lmcd1, Cdc50a, Selenow, Csrp1, Rnf130, Stt3b, Galnt11, Slc38a2, Snx5, Sulf2, Depp1, Rpl6, Cfl1, Hspa8, Pnrc1, Apoe, LOC100125365, Tgif1, Nid2,
Son, Atrnl1, Brox, Dcxr, Nr1h2, Tgm2, Selenof, Aadat, Rps10, Ivns1abp, Araf, Ndel1, Loxl1, Abhd17c, Tob2, Spp2, Zwint, Gem, Atp5mc2, Klf9, Ewsr1, Cdkn1a, Arap1, Col4a1, Atf3,
Npm1, Fahd2a, Acy1, Uqcrh, Fbxw5, Crem, Ndufb8, Ankrd13c, Gnpnat1, Tmem51, Uqcrc2, Arrb2, Nnt, Pawr, Hmgb1, Hnrnpk, Acsm2, C1qc, Wdr13, Pacc1, Cldn3, C5h1orf210, Trak2, Jun, Tnfrsf12a,
Mpc1, Nfe2l2, Rpl10, Pah, Hao2, Ltap1, Msrb1, Gal, Trak1, Olig1, Ripk4, Atp5f1d, Rps17, Fxyd2, Hsd11b2, Ifrd1, Ppfibp1, Pex11a, Nt5e, Anpep, Nek7, Nme2, Irf1, Acta2, Hmgn1,
Rbbp7, Ethe1, Ptcd3, Rps19, Tbc1d14, Rapgef5, Pcbp1, Cic, RT1-DMb, Cstb, Chpt1, Tyrobp, Nisch, Cox5a, Mgat4b, Spp1, Clta, Itgb1, Pdk2, Klf6, Chchd3, Irak2, Cnn3, Rin2, Vim,
Zfp36, Cltrn, Eif5, Acsl3, Srsf11, Tgoln2, Nrep, Fgf9, Eln, Khdc4, Lrp2, Cpeb4, Atp2b1, Vmp1, Cd63, Ndrg1, Rps5, Tmem252, Cxcl10, Dlc1, Dao, Lyz2, Kdelr2, Ccl20, Egf,
Picalm, Fam20c, Col6a3, Plekhb2, Nedd4l, Emc3, Cxcl11, C1qb, Pttg1ip, Rab17, Ncbp1, Pgk1, Ninj1, Dstn, Uba2, Zfp36l2, Rack1, Plac8, Copa, Hdip1, Slc22a12, Fermt2, Marchf6, Txndc12, Gpx3,
Rida, Pck1, Txnip, Rpl29, Igfbp5, Defb1, Pnpla2, Btg2, Ctla2a, Rps20, Ammecr1l, Ugp2, Smndc1, Selenop, Tmed2, Dnpep, Atp5f1a, Ccni, F3, Ltbp4, Sypl1, Rpl32, Kiaa1191, Irf2bpl, Ccl6,
Slc25a25, Apobec1, Resf1, Degs1, Hadh, Slc25a10, Hdac6, Stradb, Kank1, Wdr1, Vegfa, Rab11fip5, Hnrnpm, Cebpd, Bhlhe40, Tagln2, Rbm39, Net1, Btf3, Mmp9, Psat1, Acly, Abca2, Zfp354a, Col4a5,
Dusp11, Pold4, Hopx, Herpud1, Vdac3, Dcn, Fth1, Slc37a4, Atp1b1, Stk10, G3bp2, Rfk, Cox7b, Ndfip1, Atp5mf, Tpcn1, Fam120a, Etnk1, Tsc22d1, Kl, Usp14, Ipmk, Mgp, C1qa, Sik1,
Tns1, Guk1, Myh9, Retreg1, Tln1, Ifngr1, H1f0, Psph, Wbp2, Per1, Glul, Ubl3, Spag9, Anxa1, Pabir1, Pgcka1, RGD1565889, Cdv3l1, Crat, Suclg1, Rpl23, P4hb, Gadd45a, Cd74, Unc93b1,
Rbpms, Nherf1, Zfp36l1, Chka, Notch2, Plat

Down-regulated or lower (319):
Abhd14b Acaa1b Acox1 Actl6a Adam15 Adora3 Adtrp Aifm1 Ak3 Akr1a1 Akr7a3 Alad Alas2 Aldh6a1 Apcs Apoo Aqp7 Arid2 Arl1 Arpin Asic3 Atp5mc1 Atp5po Atp6v0b Atp6v0e2
Babam1 Banf1 Bckdhb Bkgd Bola1 Bri3 Bsg Bud31 C13h1orf115 C13h1orf116 C18h18orf32 C1qbp Calm3 Calml4 Ccdc47 Cdc42 Cdc5l Cdk11bl1 Ces1c Chmp5 Ciapin1 Cideb Cisd1 Cisd3 Cmpk1
Cnppd1 Coa5 Comt Coprs Cops9 Copz1 Cox14 Cox19 Cox7a2l Creg1 Crym Cryz Csde1 Ctdsp1 Cth Cyb5a Cycs Cyp2e1 Cyp4a8 Cyp51 Dapk1 Ddc Ddx27 Dio1 Dpp4
Dpp7 Dpys Dusp3 Dusp7 Dynll1 Eef1b2 Eef2 Eif2s1 Emc6 Epcam Ephx1 Erp29 Esd Espn Faap24 Fahd1 Fam98a Fbln5 Fbxo9 Fcf1 Fez2 Fmo1 Fn3k Fst Fuom
G0s2 G6pc1 Galm Gars1 Gc Gclc Gclm Gng13 Gnptg Grpel1 Gss Gsta2 Gsta3 Gstp1 Gstt3 Haao Hbs1l Hexa Hibadh Hikeshi Hk1 Hmga2 Hmgn3 Hnmt Hnrnpf
Hsbp1 Hspa5 Hspe1 Iah1 Ibsp Id2 Id3 Idh3g Inmt Isyna1 Ivd Jade1 Katnbl1 Kcna2 Kctd6 Khk Kifc1 Lamp1 Lamtor4 Larp4b Ldha Ldhb Lhpp Lman1 LOC103690178
Lrpap1 Lypla2 Maf Manba Manf Map2k5 Mat2b Mcee Mdh2 Me1 Mesd Mgat3 Micos10 Miga2 Mkln1 Mmp14 Mmp2 Mogs Mrpl21 Mrpl28 Mrpl41 Mrpl42 Mrps12 Mrps18b Mrps24
Mrps25 Mrps30 Mrps5 Ndufa5 Ndufaf8 Ndufb11 Ndufb5 Ndufs7 Nedd8 Nipsnap1 Nit1 Nme1 Nptxr Nr0b2 Nudt16l1 Oplah Papss1 Park7 Pbld1 Pdcd7 Pdia3 Pecr Pfdn1 Pgam1 Pgap6
Phpt1 Pkd2 Pkig Pklr Plpp2 Popdc2 Ppp1r1a Ppp2ca Prdx1 Prdx2 Prlr Prph Psma1 Psma4 Psma6 Psmb10 Psmb3 Psmb7 Psmc4 Psmd13 Psmd6 Psme1 Psme2 PTHR1 Pts
Puf60 Pyroxd2 Rab11a Rab29 Ran Rbm10 Rbpms2 Retsat Rheb Rhot1 Rnf7 Rpl12 Rpp14 Rraga Rrp7a RT1-Da Rtl8a S100a1 Sar1b Scn4a Sdhb Sec11a Selenbp1 Septin4 Serp1
Sf3b2 Skap2 Slc16a1 Slc17a5 Slc22a2 Slc25a4 Slc38a3 Slc3a1 Slc6a18 Slc7a12 Slco1a1 Smad5 Snrnp27 Snw1 Sostdc1 Sparc Sptbn1 St3gal5 St3gal6 Stat3 Sub1 Sult1c2a Dst Swi5 Tacr1
Taldo1 Tardbp Tbca Tcp1 Tfam Tff3 Thada Thap3 Timm10 Timm13 Timm17a Timm21 Tln2 Tmem134 Tmem147 Tmem14c Tmem183a Tmem256 Tmem50b Tmlhe Tmt1a Tnfsf12 Tomm22 Tpp1 Tprg1l
Tpt1 Trappc1 Trnt1 Tst Tubb4b Txn1 Ubl4a Ubqln1 Ugdh Unc50 Usp5 Vapb Vps36 Vps51 Wdr83os Wfdc2 Wls Ywhag Zfand6
